diclofenac-2756
Homo sapiens, Harmonizome dataset CMAP Signatures of Differentially Expressed Genes for Small Molecules

Set type: small molecule perturbation
Association: gene-small molecule associations by differential expression of gene following small molecule perturbation
Measurement: gene expression by microarray

Increased expression (100):
PPP5C, IRF4, EPX, DOK4, DOCK6, RPL35A, TBX19, RALGPS2, SLC39A9, CAPN5, DLC1, TBC1D2, FER, VEGFA, SIGLEC6, QPCTL, GCNT2, CYP2C8, HSD17B14, MAP2K5, TBL1Y, TDRKH, HNRNPH1, COL5A1, PAFAH2,
ZDHHC17, CHI3L2, NUP188, LATS1, KHSRP, ZBTB6, ACTG2, ARID5A, GFER, DNAI2, LRRC37BP1, ADAM5, ZNF45, PLAU, TBXA2R, MT3, NUP50, DPYSL4, OR2B6, IRF2BP1, SAG, EXOSC1, HLA-DOA, ATOSB, GPR22,
GMPR, PSD3, IGHA1, SIM2, COPA, CYLD, MORN1, MPP3, KRT75, RIMS3, SVEP1, KIAA0319L, TRIM29, THRB, EWSR1, HLA-DPA1, CATSPERZ, CHRNA3, DVL3, NDUFA2, MTMR7, APOBEC3C, IFNA17, HOXC8, APOM,
NME5, ST3GAL5, LRRN2, KREMEN2, SLC30A3, TK2, NCOA2, PDE10A, SLC11A1, SLC7A2, HLA-C, MARK2, SCUBE3, MAPK10, UPK3A, ARVCF, ETV7, SH2B1, DYNC1LI2, CD79B, IQCK, DLGAP4, IHH, XDH, TP63

Decreased expression (99):
- IL22 (interleukin 22)
- TMEM242 (transmembrane protein 242)
- HPS6 (HPS6 biogenesis of lysosomal organelles complex 2 subunit 3)
- POMT2 (protein O-mannosyltransferase 2)
- NUDT18 (nudix hydrolase 18)
- TOM1 (target of myb1 membrane trafficking protein)
- DFFB (DNA fragmentation factor subunit beta)
- PTPRU (protein tyrosine phosphatase receptor type U)
- MINDY3 (MINDY lysine 48 deubiquitinase 3)
- CDKN2D (cyclin dependent kinase inhibitor 2D)
- OPA3 (outer mitochondrial membrane lipid metabolism regulator OPA3)
- FBXO22 (F-box protein 22)
- NPIPB15 (nuclear pore complex interacting protein family member B15)
- DYRK3 (dual specificity tyrosine phosphorylation regulated kinase 3)
- KCNF1 (potassium voltage-gated channel modifier subfamily F member 1)
- MUL1 (mitochondrial E3 ubiquitin protein ligase 1)
- TBC1D17 (TBC1 domain family member 17)
- ZKSCAN4 (zinc finger with KRAB and SCAN domains 4)
- VPS39 (VPS39 subunit of HOPS complex)
- NOL12 (nucleolar protein 12)
- APBB3 (amyloid beta precursor protein binding family B member 3)
- SLC25A22 (solute carrier family 25 member 22)
- PLA2G15 (phospholipase A2 group XV)
- SLC46A3 (solute carrier family 46 member 3)
- CA11 (carbonic anhydrase 11 (inactive))
- HOXC5 (homeobox C5)
- UBXN6 (UBX domain protein 6)
- ABTB2 (ankyrin repeat and BTB domain containing 2)
- RPL23AP32 (ribosomal protein L23a pseudogene 32)
- XK (X-linked Kx blood group antigen, Kell and VPS13A binding protein)
- ZNF639 (zinc finger protein 639)
- ZNF552 (zinc finger protein 552)
- ITGA5 (integrin subunit alpha 5)
- ZNF787 (zinc finger protein 787)
- ZNF862 (zinc finger protein 862)
- ARHGEF16 (Rho guanine nucleotide exchange factor 16)
- VASH1 (vasohibin 1)
- VGF (VGF nerve growth factor inducible)
- GPR87 (G protein-coupled receptor 87)
- ARHGEF10L (Rho guanine nucleotide exchange factor 10 like)
- TAF4B (TATA-box binding protein associated factor 4b)
- CHKB (choline kinase beta)
- TICAM1 (TIR domain containing adaptor molecule 1)
- TESC (tescalcin)
- THBS3 (thrombospondin 3)
- VEZT (vezatin, adherens junctions transmembrane protein)
- ROM1 (retinal outer segment membrane protein 1)
- GABRB2 (gamma-aminobutyric acid type A receptor subunit beta2)
- DZANK1 (double zinc ribbon and ankyrin repeat domains 1)
- SMARCD1 (SWI/SNF related BAF chromatin remodeling complex subunit D1)
- PAIP2B (poly(A) binding protein interacting protein 2B)
- TRPM4 (transient receptor potential cation channel subfamily M member 4)
- PNPLA6 (patatin like domain 6, lysophospholipase)
- ZNF282 (zinc finger protein 282)
- B3GALT4 (beta-1,3-galactosyltransferase 4)
- CYP26A1 (cytochrome P450 family 26 subfamily A member 1)
- FGL1 (fibrinogen like 1)
- ZNF324 (zinc finger protein 324)
- FPGS (folylpolyglutamate synthase)
- CST6 (cystatin E/M)
- CHST11 (carbohydrate sulfotransferase 11)
- KIF13B (kinesin family member 13B)
- GK3 (glycerol kinase 3)
- NBEAL2 (neurobeachin like 2)
- HSD17B11 (hydroxysteroid 17-beta dehydrogenase 11)
- SLC35F6 (solute carrier family 35 member F6)
- PXMP4 (peroxisomal membrane protein 4)
- MAP3K8 (mitogen-activated protein kinase kinase kinase 8)
- PCYT2 (phosphate cytidylyltransferase 2, ethanolamine)
- MRPL52 (mitochondrial ribosomal protein L52)
- NCALD (neurocalcin delta)
- MGAT1 (alpha-1,3-mannosyl-glycoprotein 2-beta-N-acetylglucosaminyltransferase)
- XRCC3 (X-ray repair cross complementing 3)
- B4GALNT1 (beta-1,4-N-acetyl-galactosaminyltransferase 1)
- DNM1 (dynamin 1)
- GFI1 (growth factor independent 1 transcriptional repressor)
- VPS50 (VPS50 subunit of EARP/GARPII complex)
- CEACAM4 (CEA cell adhesion molecule 4)
- UNC119 (unc-119 lipid binding chaperone)
- SPATA2L (spermatogenesis associated 2 like)
- CLDN15 (claudin 15)
- H2AC16 (H2A clustered histone 16)
- ELMO3 (engulfment and cell motility 3)
- TUBG2 (tubulin gamma 2)
- JRKL (JRK like)
- STARD13 (StAR related lipid transfer domain containing 13)
- TTLL1 (TTL family tubulin polyglutamylase complex subunit L1)
- IGFBP6 (insulin like growth factor binding protein 6)
- MXD3 (MAX dimerization protein 3)
- FOXN2 (forkhead box N2)
- DNAJA4 (DnaJ heat shock protein family (Hsp40) member A4)
- TSPYL2 (TSPY like 2)
- PIK3R2 (phosphoinositide-3-kinase regulatory subunit 2)
- FLJ11710
- AEN (apoptosis enhancing nuclease)
- RIN1 (Ras and Rab interactor 1)
- F8 (coagulation factor VIII)
- MEFV (MEFV innate immunity regulator, pyrin)
- KCNN1 (potassium calcium-activated channel subfamily N member 1)
